Gene list: Methylprednisolone succinate_hTERT-HPNE
Species: Homo sapiens
Database: Harmonizome dataset Tahoe Therapeutics Tahoe 100M Perturbation Atlas
Description: Methylprednisolone succinate perturbation in hTERT-HPNE cell line (Tahoe Therapeutics)
Set type: drug perturbation
Association: gene-drug perturbation associations by differential expression of gene following drug perturbation
Measurement: gene expression by RNA-seq

Increased expression (100):
COL6A3 MYH9 RPL37A SPARC FNDC3B COL5A2 TRIO POTEF ANXA2 CD44 HLA-B HNRNPA2B1 COL6A1 PPFIBP1 FN1 RUNX1 P4HB PPP1R15A IQGAP1 AGAP1 RPS12 ITGB1 KMT2E HSP90B1 SMAD3
EEF1A1 KTN1 AKAP9 HDLBP CALR NFE2L1 ERC2 RPS27A OGA CANX NDRG1 PDXDC1 YEATS2 ASPH FNBP4 NOTCH2 APLP2 PLEC PDE3A RERE ACSL3 MYO10 ITPR1 SMYD3 IGF2BP2
PDE4D EPAS1 MYO1E COL5A1 RAD51B MYO6 MMP12 ENO1 EPS8 DST MTSS1 MYL6 IGFBP3 TJP1 TGFBI IMMP2L ATXN1 PTMA AKAP12 TIMP2 DSTN KRT18 TNS1 MSN ANKRD28
ATP1A4 SPAG9 ARHGAP10 HIVEP2 DOCK5 DPY19L1 MEF2A ISG15 TXNIP NFKBIA ALCAM ZEB2 PIP4K2A RPS17 ADAM9 LRRFIP1 DSPP VEGFA DNAJC5 RAB6A IFIH1 NKTR WSB1 HSP90AA1 FNDC3A

Decreased expression (100):
- MMP1 (matrix metallopeptidase 1)
- INHBA (inhibin subunit beta A)
- STC1 (stanniocalcin 1)
- HMGA2 (high mobility group AT-hook 2)
- VIM (vimentin)
- NALF1 (NALCN channel auxiliary factor 1)
- GREM1 (gremlin 1, DAN family BMP antagonist)
- ADAMTS6 (ADAM metallopeptidase with thrombospondin type 1 motif 6)
- GAPDH (glyceraldehyde-3-phosphate dehydrogenase)
- NPTX1 (neuronal pentraxin 1)
- CXCL8 (C-X-C motif chemokine ligand 8)
- HSPA5 (heat shock protein family A (Hsp70) member 5)
- PRKG1 (protein kinase cGMP-dependent 1)
- FTL (ferritin light chain)
- IER3 (immediate early response 3)
- PITPNC1 (phosphatidylinositol transfer protein cytoplasmic 1)
- COL6A2 (collagen type VI alpha 2 chain)
- TMSB10 (thymosin beta 10)
- EIF1 (eukaryotic translation initiation factor 1)
- CAVIN1 (caveolae associated protein 1)
- PAPPA (pappalysin 1)
- NCKAP5 (NCK associated protein 5)
- PTGS2 (prostaglandin-endoperoxide synthase 2)
- SAMD3 (sterile alpha motif domain containing 3)
- RPL34 (ribosomal protein L34)
- DNER (delta/notch like EGF repeat containing)
- WNT2B (Wnt family member 2B)
- PHLDA1 (pleckstrin homology like domain family A member 1)
- EMP1 (epithelial membrane protein 1)
- CEMIP (cell migration inducing hyaluronidase 1)
- ZSWIM6 (zinc finger SWIM-type containing 6)
- MAP1B (microtubule associated protein 1B)
- TFPI2 (tissue factor pathway inhibitor 2)
- MICAL2 (microtubule associated monooxygenase, calponin and LIM domain containing 2)
- SGIP1 (SH3GL interacting endocytic adaptor 1)
- CDH13 (cadherin 13)
- CSDE1 (cold shock domain containing E1)
- SEMA5A (semaphorin 5A)
- GPHN (gephyrin)
- NUMB (NUMB endocytic adaptor protein)
- RFX8 (regulatory factor X8)
- ARF1 (ARF GTPase 1)
- INSIG1 (insulin induced gene 1)
- CCND1 (cyclin D1)
- PRRX1 (paired related homeobox 1)
- IQCJ-SCHIP1 (IQCJ-SCHIP1 readthrough)
- AHNAK (AHNAK nucleoprotein)
- EXT1 (exostosin glycosyltransferase 1)
- PDIA4 (protein disulfide isomerase family A member 4)
- RRBP1 (ribosome binding protein 1)
- PFN1 (profilin 1)
- LGALS1 (galectin 1)
- SRGAP1 (SLIT-ROBO Rho GTPase activating protein 1)
- KLF12 (KLF transcription factor 12)
- EBF1 (EBF transcription factor 1)
- PID1 (phosphotyrosine interaction domain containing 1)
- SAMD4A (sterile alpha motif domain containing 4A)
- SLC4A7 (solute carrier family 4 member 7)
- TM4SF1 (transmembrane 4 L six family member 1)
- INTS6 (integrator complex subunit 6)
- DGKI (diacylglycerol kinase iota)
- DNAJC3 (DnaJ heat shock protein family (Hsp40) member C3)
- GLG1 (golgi glycoprotein 1)
- SNX14 (sorting nexin 14)
- ZBTB38 (zinc finger and BTB domain containing 38)
- PLPP3 (phospholipid phosphatase 3)
- HHIP (hedgehog interacting protein)
- ARFGAP3 (ARF GTPase activating protein 3)
- SERPINB2 (serpin family B member 2)
- AP3B1 (adaptor related protein complex 3 subunit beta 1)
- GRIK5 (glutamate ionotropic receptor kainate type subunit 5)
- DCBLD2 (discoidin, CUB and LCCL domain containing 2)
- EFCAB13 (EF-hand calcium binding domain 13)
- SUPT3H (SPT3 homolog, SAGA and STAGA complex component)
- MARCKS (myristoylated alanine rich protein kinase C substrate)
- CDC50A (cell division cycle 50 P4-ATPase accessory subunit A)
- NT5E (5'-nucleotidase ecto)
- HLA-E (major histocompatibility complex, class I, E)
- ANKRD11 (ankyrin repeat domain 11)
- TOMM20 (translocase of outer mitochondrial membrane 20)
- PHACTR2 (phosphatase and actin regulator 2)
- ARL6IP1 (ARL6 interacting reticulophagy regulator 1)
- SLCO1C1 (solute carrier organic anion transporter family member 1C1)
- ROBO2 (roundabout guidance receptor 2)
- LDHA (lactate dehydrogenase A)
- SRGN (serglycin)
- MAGED1 (MAGE family member D1)
- SERF2 (small EDRK-rich factor 2)
- WIPI1 (WD repeat domain, phosphoinositide interacting 1)
- LAMC1 (laminin subunit gamma 1)
- NPAS2 (neuronal PAS domain protein 2)
- HIF1A (hypoxia inducible factor 1 subunit alpha)
- RAB7A (RAB7A, member RAS oncogene family)
- LMAN1 (lectin, mannose binding 1)
- SLC8A1 (solute carrier family 8 member A1)
- FAM107B (family with sequence similarity 107 member B)
- SENP5 (SUMO specific peptidase 5)
- LHFPL6 (LHFPL tetraspan subfamily member 6)
- MCPH1 (microcephalin 1)
- RAI14 (retinoic acid induced 14)
